Organism: Homo sapiens
Source: Enrichr library LINCS L1000 Chem Pert Consensus Sigs
Set type: genes differentially expressed after treatment with a drug or compound
Resource: https://maayanlab.cloud/sigcom-lincs/#/Download

Up-regulated or higher (245):
ABHD4, ADCY7, ADGRG2, ADM, AKR1B10, AKR1C1, AKR1C2, ANKRD12, ARAP2, ARC, ARHGEF2, ASNS, ATF3, ATF4, ATP2B1, AUTS2, AVPI1, BACH1, BAG3, BCAT1, BCL2L13, BMP7, BTG1, CA2, CACYBP,
CADM1, CALML5, CBLB, CBR3, CBS, CCDC59, CD55, CDKN1A, CEBPG, CEMIP, CHAC1, CHIC2, CHORDC1, CHST11, CLIC4, COL6A2, COXFA4L2, CREB1, CST1, CTH, CTSE, CTSL, CXCL8, CYP51A1, DDIT3,
DDIT4, DENND1B, DNAJA1, DNAJB1, DNAJB2, DNAJB4, DNAJB9, DNAJC6, DSG3, DUSP5, DYNC1LI2, EGR1, EGR2, EIF1, EIF2S2, EIF5, ELL2, EPHA2, ETS1, FEM1C, FGF2, FOSB, FOSL1, FOSL2, FOXD1,
FOXF2, FTH1, FUT8, G6PD, GAB2, GABPB1, GADD45A, GADD45B, GAREM1, GCLM, GDF15, GEM, GLRX2, GNA13, GPM6B, GPX2, HBEGF, HERPUD1, HK2, HMGCS1, HMOX1, HOMER3, HPCAL1, HSP90AA1, HSP90AB1,
HSPA13, HSPA1A, HSPA2, HSPA4L, HSPA5, HSPA6, HSPA8, HSPB8, HSPD1, HSPE1, HSPH1, HTATIP2, IER2, IER5, IFRD1, IL13RA2, INPP5F, ITCH, JMJD6, JUN, JUNB, JUND, KCMF1, KDM3A, KDM7A,
KIF14, KIF5B, KLF4, KLF6, KLK6, KPNA4, LDLR, LMO4, MAFF, MAFG, MAP1LC3B, MAP4K4, MCL1, ME1, MED13, MICAL2, MMP3, MRPL18, MSMO1, MTHFD2, MTMR2, MXI1, MYC, NDFIP1, NDRG1,
NFIL3, NPC1, NR4A1, ODC1, OSER1, P3H2, P4HA2, PCK2, PDGFA, PDGFC, PEA15, PHLDA1, PHLDA2, PIR, PLIN2, PLK2, PLPP3, PMAIP1, PPP1R15A, PSAP, PSAT1, PTBP3, PTP4A1, PTPRZ1, PTX3,
RAB32, RAD23B, RBM34, RELB, RHOB, RIT1, RLF, RND3, RNF19B, RRAGC, RTN4, S100A2, S100P, SCD, SCG5, SCRG1, SERPINB8, SERPINH1, SERTAD2, SETD5, SFN, SH3TC1, SLC2A1, SLC2A3, SLC38A1,
SLC38A2, SLC3A2, SLC7A11, SLC7A5, SLC7A7, SLC7A8, SMOX, SOWAHC, SPAG9, SPTLC2, SQSTM1, STC2, TAGLN2, TDO2, TDP2, TGFBI, TGIF1, TLK2, TMEM176B, TNFRSF12A, TPK1, TPSAB1, TRIB1, TRIB3, TSC22D2,
TUBB2A, TUBB2B, TUFT1, TXNRD1, TYMP, UBR4, UCHL1, UFD1, UGDH, UPP1, VCAM1, VEGFA, WAPL, WNT5B, XBP1, XPOT, ZBTB10, ZFP36, ZNF140, ZNF165

Down-regulated or lower (248):
ACAD8, ACADM, ACP6, ACTA2, ACTG2, ADA, ADAMDEC1, ADD3, ADGRF5, ADH1B, AGR2, AKAP1, ALDH1A1, AOC3, ARHGAP29, ARHGDIB, ARL6IP5, ASRGL1, B4GAT1, BHLHE41, BUB1, C3, C7, CA12, CADPS2,
CALD1, CAST, CAV1, CCL8, CCNA2, CCNF, CCNG1, CCZ1B, CDC20, CDK1, CDK2, CEACAM1, CEACAM5, CFB, CHCHD7, CHRDL1, CILP, CNN1, COX7A1, CP, CPM, CRIP2, CTSH, CYP26B1, DCPH1,
DEPTOR, DHRS1, DLD, DLGAP5, E2F8, EFR3A, EHD3, EHF, ELF3, ENPP4, ENTPD3, ERBB3, ESR1, F2R, FAP, FARP1, FBLN1, FBLN5, FEN1, FKBP1B, FUBP1, FZD4, GABRP, GAS1, GBP1,
GIMAP6, GINS1, GJA1, GMPR2, GNG11, GPD1L, GPRC5B, GPX3, GRHL2, GUCY1A1, HDAC1, HERC6, HLTF, HOPX, HOXA10, HOXA5, HOXC6, HPGD, ICMT, IDH2, IFI44L, IFIT1, IFITM1, IFITM2, IFITM3,
IGF1, IKBKE, IKZF1, IMPDH2, INPP5A, ISG15, ISYNA1, ITM2A, JAG2, KANK2, KIF20A, KRT15, KRT7, LAMB2, LHFPL6, LIG1, LMO2, LRIG1, LRRC17, LTA4H, LXN, LY75, MAD2L1, MAGEA3, MAGED1,
MAN1C1, MARCKSL1, MCM4, MED24, MEIS1, MFAP4, MLEC, MLXIP, MMP9, MREG, MUC16, MXRA5, MYBPC1, MYH10, MYH11, MYO5C, NASP, NCAPD3, NFIB, NHERF1, NISCH, NPIPB3, NPY, NPY1R, NR2F2,
NRN1, OAS3, OGN, OLFM1, OSR2, OVGP1, OXA1L, PALMD, PASK, PAXIP1, PBX1, PCNA, PDE8B, PDGFD, PDGFRL, PDLIM3, PFKM, PIK3C2B, PIP, PLA2G7, PLAAT4, PLAT, PLIN1, PLN, PNMA8A,
PODXL, POLR2L, PPIH, PPL, PPP1R1A, PRKAR2B, PSCA, PTCH1, PTGIS, RAB25, RAB40B, RAB4A, RAMP1, RARRES1, RFC3, RFC5, RFTN1, RFX5, RGS13, RPA3, RPIA, RPS6KA1, SALL2, SCGB1D2, SCGB2A1,
SCNN1A, SDC2, SDHD, SELENBP1, SEMA3F, SERPINB9, SFRP1, SFRP4, SLC25A12, SMARCA1, SNX1, SOD2, SORL1, SOX17, SOX4, SPDEF, SPON1, SRGAP3, SS18L2, ST6GAL1, SUN1, SVEP1, TACSTD2, TARDBP, TFF1,
TFPI2, TGFB1I1, TGFBR3, TM7SF2, TMC5, TMEM120B, TMEM164, TMPRSS3, TNFRSF25, TNFSF10, TOP2A, TPM2, TSPAN13, UBR7, UGT2B28, UPK1B, VTCN1, WFDC2, ZBTB16, ZDHHC11, ZDHHC13, ZNF185, ZNF264

Set: EMF-sumo1-39
